Organism: Homo sapiens
Source: Enrichr library LINCS L1000 Chem Pert
Set type: genes differentially expressed after treatment with a drug or compound
Resource: https://clue.io/

Up-regulated or higher (89):
- ABHD2 (abhydrolase domain containing 2, acylglycerol lipase)
- ABR (ABR activator of RhoGEF and GTPase)
- ACD (ACD shelterin complex subunit and telomerase recruitment factor)
- ACOX1 (acyl-CoA oxidase 1)
- ADCY1 (adenylate cyclase 1)
- ADRA1A (adrenoceptor alpha 1A)
- ALDH1L1 (aldehyde dehydrogenase 1 family member L1)
- ANKRA2 (ankyrin repeat family A member 2)
- ANKRD12 (ankyrin repeat domain 12)
- APOE (apolipoprotein E)
- APOOL (apolipoprotein O like)
- ASB4 (ankyrin repeat and SOCS box containing 4)
- ATP6V0A1 (ATPase H+ transporting V0 subunit a1)
- ATXN2L (ataxin 2 like)
- BATF (basic leucine zipper ATF-like transcription factor)
- BCLAF1 (BCL2 associated transcription factor 1)
- BRD3OS (BRD3 opposite strand)
- CALU (calumenin)
- CCND2 (cyclin D2)
- CDC14A (cell division cycle 14A)
- CDH3 (cadherin 3)
- CHAC1 (ChaC glutathione specific gamma-glutamylcyclotransferase 1)
- COL4A3 (collagen type IV alpha 3 chain)
- COPZ2 (coat protein complex I subunit zeta 2)
- DKFZP434A062 (uncharacterized LOC26102)
- DNAI2 (dynein axonemal intermediate chain 2)
- DNASE1L2 (deoxyribonuclease 1 like 2)
- DNMT1 (DNA methyltransferase 1)
- DPF2 (double PHD fingers 2)
- DPM3 (dolichyl-phosphate mannosyltransferase subunit 3, regulatory)
- DSG2 (desmoglein 2)
- DTNA (dystrobrevin alpha)
- DUSP6 (dual specificity phosphatase 6)
- ECPAS (Ecm29 proteasome adaptor and scaffold)
- ETV2 (ETS variant transcription factor 2)
- EXOSC4 (exosome component 4)
- FGFR4 (fibroblast growth factor receptor 4)
- GAPDH (glyceraldehyde-3-phosphate dehydrogenase)
- GMFB (glia maturation factor beta)
- GPATCH1 (G-patch domain containing 1)
- HAVCR1 (hepatitis A virus cellular receptor 1)
- HTR2C (5-hydroxytryptamine receptor 2C)
- HTR5A (5-hydroxytryptamine receptor 5A)
- HUNK (hormonally up-regulated Neu-associated kinase)
- HUS1 (HUS1 checkpoint clamp component)
- IDUA (alpha-L-iduronidase)
- IGHM (immunoglobulin heavy constant mu)
- IL16 (interleukin 16)
- IMPG1 (interphotoreceptor matrix proteoglycan 1)
- IREB2 (iron responsive element binding protein 2)
- ITGA2B (integrin subunit alpha 2b)
- ITPK1 (inositol-tetrakisphosphate 1-kinase)
- KCND3 (potassium voltage-gated channel subfamily D member 3)
- KCNMA1 (potassium calcium-activated channel subfamily M alpha 1)
- KDM5B (lysine demethylase 5B)
- KLHL22 (kelch like family member 22)
- LMO4 (LIM domain only 4)
- LOX (lysyl oxidase)
- LSM14A (LSM14A mRNA processing body assembly factor)
- MAPK1IP1L (mitogen-activated protein kinase 1 interacting protein 1 like)
- MARS1 (methionyl-tRNA synthetase 1)
- MLEC (malectin)
- MPZL1 (myelin protein zero like 1)
- MTHFD2 (methylenetetrahydrofolate dehydrogenase (NADP+ dependent) 2, methenyltetrahydrofolate cyclohydrolase)
- NAXD (NAD(P)HX dehydratase)
- NOTCH2NLA (notch 2 N-terminal like A)
- NOX4 (NADPH oxidase 4)
- NRG1 (neuregulin 1)
- NUDT9 (nudix hydrolase 9)
- OGT (O-linked N-acetylglucosamine (GlcNAc) transferase)
- OR7A5 (olfactory receptor family 7 subfamily A member 5)
- PCLAF (PCNA clamp associated factor)
- PGAM1 (phosphoglycerate mutase 1)
- PGGT1B (protein geranylgeranyltransferase type I subunit beta)
- PHKA1 (phosphorylase kinase regulatory subunit alpha 1)
- PRPF18 (pre-mRNA processing factor 18)
- PTPRF (protein tyrosine phosphatase receptor type F)
- RPS6KB1 (ribosomal protein S6 kinase B1)
- SFRP1 (secreted frizzled related protein 1)
- STUM (stum, mechanosensory transduction mediator homolog)
- TBC1D1 (TBC1 domain family member 1)
- TCF20 (transcription factor 20)
- TJP1 (tight junction protein 1)
- TM4SF1 (transmembrane 4 L six family member 1)
- ULK2 (unc-51 like autophagy activating kinase 2)
- USP15 (ubiquitin specific peptidase 15)
- ZKSCAN5 (zinc finger with KRAB and SCAN domains 5)
- ZNF329 (zinc finger protein 329)
- ZNF335 (zinc finger protein 335)

Down-regulated or lower (55):
ABCD1, ABHD5, ACOT9, ACYP2, ADAMTS7, ADCY2, AGAP2, AGL, ALDH6A1, ANO2, ARHGAP35, ARMC9, ASGR2, ATP11B, ATP4A, ATP6V0C, BAHD1, BAZ1B, BCAT1, BRAP, CALM1, CALU, CAPRIN2, CDH2, CEP83,
CLN8, COL1A1, CPNE6, CREBBP, CTNND1, DENND3, DEPDC5, DNAJB1, ECEL1, EPHA3, EVA1B, FGFR2, FMO2, GAP43, GAR1, GREM2, HADHB, IFNA2, KIF20A, NCOA3, PDLIM1, PIN1, PKIG, PSMA7, RAB11FIP2,
SLC35F6, SOX11, TNFRSF21, TNFRSF4, WIPI1

Gene list: CPC006 SKM1 6H-lde225 (nvp-lde225)-10.0
